Organism: Homo sapiens
Source: Harmonizome dataset LINCS L1000 CMAP Signatures of Differentially Expressed Genes for Small Molecules
Set type: small molecule perturbation
Association: gene-small molecule associations by differential expression of gene following small molecule perturbation
Measurement: gene expression by L1000 assay

Increased expression (90):
1060P11.3 ATF3 BAMBI BTG2 CA2 CCND2 CCNG2 CD200 CD55 CDKN1A CEBPB CENPU CKS2 COL11A1 CPD CPE CTH CXCL10 CXCL9 CXCR4 DDIT3 DDIT4 DEPTOR DIPK1A DLK1
DNAJB1 DNAJB4 DNAJB9 DUSP1 DUSP6 EGR1 ERG ESR1 FOS FOSB FRMD4B GATA2 GLA GLRX GLUL H1-2 H2AC6 HERPUD1 HMGCS1 HMOX1 HSPA1A HSPA6 HSPH1 IER5 IFRD1
IGKV4-1 IGL INSIG1 JUNB KLF4 KLHL21 LEF1 LOC100505650 MAN1A1 MOSPD1 MTSS1 NR4A2 NUP58 ODC1 PCK1 PMAIP1 PPP1R15A RB1CC1 RGCC RGS16 RGS2 RHOB RIOK3 RYBP S100A8
SAT1 SCD SCGB1D2 SERPING1 SIK1 SLC30A1 SQLE TBPL1 THBD TOX3 TXNL4B VEGFA XBP1 XIST ZBTB11

Decreased expression (51):
SPATA20, GLS, ABCC3, TRRAP, PDLIM2, NFIB, HOXA10, CTSC, CDC25B, HOXC6, ALCAM, ERBB2, BLTP2, MRPS2, AUTS2, DLC1, MSL1, DDB2, CASP7, B3GNT1, MAGED1, PLEC, EPN2, DDX3Y, POLD4,
BAX, CPVL, UPK1B, CLIP2, DNPH1, PENK, ASL, GOLGA8B, SRI, RPS4Y1, SORBS3, TGFBR2, DDX17, S100A2, FOLR1, NFKBIA, CALB1, EIF1AY, HOXC10, PPP1R1A, CBR3, SMAD3, KDM5D, DNM1, RAMP1,
CSK

Gene set: BRD-K30993697_-666_HA1E_6.0_h_10.0_um
